Organism: Homo sapiens
Source: Harmonizome dataset LINCS L1000 CMAP Signatures of Differentially Expressed Genes for Small Molecules
Set type: small molecule perturbation
Association: gene-small molecule associations by differential expression of gene following small molecule perturbation
Measurement: gene expression by L1000 assay

Increased expression (61):
- PAPSS2 (3'-phosphoadenosine 5'-phosphosulfate synthase 2)
- SLC5A3 (solute carrier family 5 member 3)
- C1orf116 (chromosome 1 open reading frame 116)
- OLR1 (oxidized low density lipoprotein receptor 1)
- TUSC3 (tumor suppressor candidate 3)
- JCAD (junctional cadherin 5 associated)
- COL11A1 (collagen type XI alpha 1 chain)
- PPP1R3C (protein phosphatase 1 regulatory subunit 3C)
- CDC50B (cell division cycle 50 P4-ATPase accessory subunit B)
- EPB41L3 (erythrocyte membrane protein band 4.1 like 3)
- ADAMDEC1 (ADAM like decysin 1)
- CACNA2D2 (calcium voltage-gated channel auxiliary subunit alpha2delta 2)
- GAREM1 (GRB2 associated regulator of MAPK1 subtype 1)
- PXDN (peroxidasin)
- XYLT1 (xylosyltransferase 1)
- PTPRD (protein tyrosine phosphatase receptor type D)
- CTSZ (cathepsin Z)
- POSTN (periostin)
- CADM1 (cell adhesion molecule 1)
- TOX (thymocyte selection associated high mobility group box)
- HAPLN1 (hyaluronan and proteoglycan link protein 1)
- ME1 (malic enzyme 1)
- SST (somatostatin)
- CLC (Charcot-Leyden crystal galectin)
- KRT20 (keratin 20)
- IKZF1 (IKAROS family zinc finger 1)
- TSPAN12 (tetraspanin 12)
- LPAR6 (lysophosphatidic acid receptor 6)
- CYP3A5 (cytochrome P450 family 3 subfamily A member 5)
- RHOBTB3 (Rho related BTB domain containing 3)
- TMEM100 (transmembrane protein 100)
- ST18 (ST18 C2H2C-type zinc finger transcription factor)
- 1060P11.3
- SOCS2 (suppressor of cytokine signaling 2)
- UGDH (UDP-glucose 6-dehydrogenase)
- DSE (dermatan sulfate epimerase)
- IGFBP5 (insulin like growth factor binding protein 5)
- SCNN1A (sodium channel epithelial 1 subunit alpha)
- SAMSN1 (SAM domain, SH3 domain and nuclear localization signals 1)
- SERPINA1 (serpin family A member 1)
- AMIGO2 (adhesion molecule with Ig like domain 2)
- LIMCH1 (LIM and calponin homology domains 1)
- ALOX5 (arachidonate 5-lipoxygenase)
- DENND1B (DENN domain containing 1B)
- SPAG16 (sperm associated antigen 16)
- RGS1 (regulator of G protein signaling 1)
- RGS5 (regulator of G protein signaling 5)
- SCN3A (sodium voltage-gated channel alpha subunit 3)
- SLC27A3 (solute carrier family 27 member 3)
- COXFA4L2 (cytochrome c oxidase hypoxia associated subunit FA4L2)
- KCNK3 (potassium two pore domain channel subfamily K member 3)
- SFTPC (surfactant protein C)
- P3H2 (prolyl 3-hydroxylase 2)
- RGS17 (regulator of G protein signaling 17)
- CPE (carboxypeptidase E)
- SATB1 (SATB homeobox 1)
- RGCC (regulator of cell cycle)
- SOX11 (SRY-box transcription factor 11)
- AQP1 (aquaporin 1 (Colton blood group))
- DDC (dopa decarboxylase)
- GCG (glucagon)

Decreased expression (36):
- ACP6 (acid phosphatase 6, lysophosphatidic)
- ADH5 (alcohol dehydrogenase 5 (class III), chi polypeptide)
- ATP6V0E1 (ATPase H+ transporting V0 subunit e1)
- CARMIL1 (capping protein regulator and myosin 1 linker 1)
- CDH3 (cadherin 3)
- CHPT1 (choline phosphotransferase 1)
- CRELD2 (CRELD disulfide isomerase 2)
- CST3 (cystatin C)
- CXCL1 (C-X-C motif chemokine ligand 1)
- CYCS (cytochrome c, somatic)
- DKK1 (dickkopf Wnt signaling pathway inhibitor 1)
- ECI2 (enoyl-CoA delta isomerase 2)
- EGR3 (early growth response 3)
- GABRP (gamma-aminobutyric acid type A receptor subunit pi)
- GAS1 (growth arrest specific 1)
- GSTM3 (glutathione S-transferase mu 3)
- HOXC6 (homeobox C6)
- IGFBP4 (insulin like growth factor binding protein 4)
- IL6ST (interleukin 6 cytokine family signal transducer)
- JARID2 (jumonji and AT-rich interaction domain containing 2)
- KDM3A (lysine demethylase 3A)
- KRT13 (keratin 13)
- LAMC1 (laminin subunit gamma 1)
- LAMP5 (lysosome associated membrane protein 5)
- MSX1 (msh homeobox 1)
- NPY1R (neuropeptide Y receptor Y1)
- NRN1 (neuritin 1)
- PLAC8 (placenta associated 8)
- PTGDS (prostaglandin D2 synthase)
- S100P (S100 calcium binding protein P)
- SLC25A14 (solute carrier family 25 member 14)
- SORD (sorbitol dehydrogenase)
- STOM (stomatin)
- TCN1 (transcobalamin 1)
- TRIP6 (thyroid hormone receptor interactor 6)
- ZBTB18 (zinc finger and BTB domain containing 18)

Gene set: BRD-K35133769_-666_HEPG2_6.0_h_10.0_um
